# AZIN2

Organism: Homo sapiens
Source: Harmonizome dataset LINCS L1000 CMAP CRISPR Knockout Consensus Signatures
Set type: gene perturbation
Association: gene-gene associations by differential expression of gene A following perturbation of gene B
Measurement: gene expression by L1000 assay

Increased expression (249):
ADI1, CXCL9, TIMP3, TGFBI, CCL19, STC2, ZBTB16, TM4SF1, CRIP2, CXCL13, CSF2RB, YTHDF1, MTUS1, FABP4, MYBPC1, ARPP19, HHEX, CCL21, LSM5, FGFR3, EPHX1, VWF, NID2, ALDH1A1, DNAJA3,
MALL, RPA3, MAD2L1, CCNB1, SUN1, SLC19A2, PIR, CD38, ID1, PPL, MGP, CDK2AP1, ADIRF, HMGB2, ZBTB18, MAOA, TSPAN7, USP13, CHMP6, COQ8A, MAGEA3, GPX3, SLC25A15, CST3, APOLD1,
ADGRL4, TMSB15A, TGFB1I1, COL15A1, TENT4A, NPY1R, IRS2, OIP5, CCNF, PLSCR3, ZBTB35, APOA2, CPB1, ICAM2, KPNA3, GABRE, APOH, H2AZ2, ZMIZ1, TSPAN4, MAFB, IARS2, NUPR1, E2F2, SUB1,
MYH2, KRT7, SFRP1, DYSF, KIF18B, CRISP3, CDKN1B, ERG, ATMIN, IRS1, PALMD, MYL2, MAZ, MYO5C, APOB, ADGRF5, NEK2, YTHDC2, AHSG, HMMR, MT1M, ENTREP1, TNS3, NFE2L2, NIPSNAP2,
GLUL, DEPP1, UPF3A, AREG, NFIB, UCKL1, DPT, CD320, CD93, FOXM1, BANK1, CCL13, EPS8, SPINT2, RAPGEF5, CLDN5, EIF1AY, MYBL1, LUC7L3, NUCB1, SPEN, AGR2, RAD21, BGN, CERS4,
POSTN, CD40, ZFAND6, EMP3, GPRC5A, MPZL2, PLXND1, GLS, KRT14, DEPTOR, ACKR1, EML3, FGG, C1QB, NXN, FOXO1, PDE2A, SCD, MYOT, KIF20A, SUCLA2, CA2, SPARCL1, LMO3, SLC37A4,
TES, TRIM29, GRAMD4, ASPM, ORC1, ARID1A, COMT, NOTCH2, MLF2, MRTFB, SERPINA1, ZCCHC2, PRKAR2B, SQLE, EIF2AK2, RXRA, CCDC92, DPYD, NGRN, SRD5A1, MACROD1, PPP1CB, PMP22, TACC2, RAMP3,
OPN3, CCNE2, ESD, ISLR, HMGB1, FIS1, MICU2, APLP2, PDK4, MICAL2, HSPG2, PMF1, AIMP1, LOC283683, HLA-DOB, CLGN, ZMYM2, MRPS2, CRTC3, CCNG2, SPSB3, MTMR1, CDH5, FBXO5, GABRP,
CAV1, KCTD9, TMEM70, EPS15, RFC3, FN1, GAREM1, CDC45, SAP30, E2F8, TNNI2, NOTCH3, FASN, GCHFR, DSCC1, ELF5, EIF3B, CLEC10A, UBAC1, THUMPD1, HGSNAT, LDOC1, ANPEP, TARDBP, ZMIZ2,
SEC14L1, AKR1C1, PRMT3, GTF3A, VCAM1, COXFA4, PLVAP, AGL, SRRM2, NEAT1, TIE1, DHCR24, CROCCP2, ISCA1, ABCC1, ABCC3, CDCA4, TMT1A, CAV2, HSPB7, ICE1, TACSTD2, GNG10, CDH1

Decreased expression (249):
CXCL8, CXCL1, NFKBIE, HLA-DRA, PDZK1IP1, IFITM1, IFI27, IFIT1, LCN2, NVL, IFI6, IFI44L, EMX2, TUBB2A, FLRT3, CXCL14, DEFB1, IFITM3, MX1, IFI44, TBX2, CXCL3, TNFAIP3, CX3CR1, CD74,
SELENOP, ATF3, PLAT, ASRGL1, HLA-DRB1, DDX11, GPR137B, CFB, VNN1, ISG15, WLS, ZMAT3, MEN1, TICAM1, CEMIP, MECOM, DEGS1, IFIT3, GPM6B, CFI, KLF6, ERAP2, IFI16, BPHL, CXCL5,
HLA-B, HERC6, USP18, S100A8, ADAMTS1, IFITM2, CA12, TUBB2B, RGS10, INAVA, PPP1R15A, RNASET2, RCAN1, PTGER4, ZKSCAN1, CARMIL1, CXADR, EGR3, RIGI, LPXN, MMP10, OPTN, THBS2, SPON1, OLR1,
HSPA2, KCNJ15, HERC5, DUSP2, ADA, F2RL1, ALOX5AP, WFDC1, TRIM22, HAL, MEIS1, DDIT3, TLR4, ADM, GNAS, SEL1L3, KHDRBS3, ASS1, BST2, FCGBP, MX2, TNFSF4, EGR1, CDH6, PTHLH,
STK10, EGR2, AKAP12, OAS2, MAP2K6, FOXF1, DDX60, FAR2, IL1B, GMDS, TUFT1, LAMP3, GBP2, SERPINB2, RAB11FIP1, POLDIP2, GALNT14, GADD45A, OAS1, SLC44A4, LAPTM5, CAMK2N1, LAMB1, AUTS2, TSPAN8,
EVI2A, C1QTNF3, DACH1, MVP, LGALS13, FKBP14, LIMA1, ABHD6, PIN1, SCG5, IL1A, GDI2, UBE2L6, TSPAN1, RTP4, PITX3, CTSS, GPR37, AOC1, SLC7A11, PRUNE2, FEZ1, SLC1A1, SLC16A4, GALNT6,
DKK1, HSPA5, DNAJC12, IER3, PMAIP1, BCHE, CXCL6, TNC, FAS, LYPD1, IER5, SPATS2L, IVNS1ABP, ROBO1, TMEM47, MARCKS, EHF, ADAM28, DMTF1, TNFRSF10B, RARRES1, PLAUR, OASL, FRS2, ADAM10,
TNFSF10, S100A7, ZIC1, ECM1, MYO1C, TRIM14, LINC00623, CLEC2B, GATM, UBE2H, PADI2, HCP5, REEP1, TMEM45A, HTR2B, SCNN1A, OGA, IFI35, PTPRD, BLNK, YIPF5, ATXN1, RPP40, CDKN1A, MYRF,
FMO1, RAB8B, PTGDS, CTSC, SASH3, JAKMIP2, DNAJB9, XPO7, PLAU, AMPD3, MGLL, RIPK2, FOSL2, EIF2S3, SLC2A10, ADD3, ACTA2, MME, APOL1, AKIRIN1, TNFAIP6, SERPINH1, LCP1, SERPINA3, PCNA,
LIF, ACKR3, PDZD2, CASP7, SMC6, CCN2, SCGB2A1, ENC1, DLD, VWA5A, HSPA12A, PARD3, PHACTR1, FBXL12, FGF1, SP110, GSTM3, CDC123, FERMT1, TRIM38, PLP1, IFIH1, XAF1, MOAP1

Link: https://ncbi.nlm.nih.gov/gene/113451
